# ADH5

Organism: Homo sapiens
Source: Harmonizome dataset LINCS L1000 CMAP CRISPR Knockout Consensus Signatures
Set type: gene perturbation
Association: gene-gene associations by differential expression of gene A following perturbation of gene B
Measurement: gene expression by L1000 assay

alcohol dehydrogenase 5 (class III), chi polypeptide. This gene encodes a member of the alcohol dehydrogenase family. Members of this family metabolize a wide variety of substrates, including ethanol, retinol, other aliphatic alcohols, hydroxysteroids, and lipid peroxidation products. The encoded protein forms a homodimer. It has virtually no activity for ethanol oxidation, but exhibits high activity for oxidation of long-chain primary alcohols and for oxidation of S-hydroxymethyl-glutathione, a spontaneous adduct between formaldehyde and glutathione. This enzyme is an important component of cellular metabolism for the elimination of formaldehyde, a potent irritant and sensitizing agent that causes lacrymation, rhinitis, pharyngitis, and contact dermatitis. The human genome contains several non-transcribed pseudogenes related to this gene. [provided by RefSeq, Oct 2008] (NCBI Entrez Gene Database, 128)

Increased expression (250):
LSM5, S100A7, RPS4Y1, KLK5, TMEM45A, NSG1, EIF1AY, LAPTM4B, KLK7, HAL, POSTN, GAB2, QPCT, LXN, KRT1, HSPA1A, UCHL1, HOPX, KLK10, MICAL2, SPRR2B, ST3GAL6, PDZK1IP1, PROM1, ASCL1,
MT1X, DEGS1, IMPA2, ERBB4, CEBPA, SPINK2, MT1HL1, WT1, DEFB1, KRT23, KDM5D, LORICRIN, BGN, KRT2, ARID4A, KIF20A, TYRP1, MT1H, RARRES1, GGCT, FGFR1, VCAN, VTCN1, PI3, RBM47,
ST6GAL1, ASPN, CCNF, SERPINB2, SNX11, SPINT2, CD200, RNF144A, CYFIP2, TMEM135, MT1G, PRKACB, TSPYL5, MEG3, SIRPA, ADO, SPRR1A, GATA6, MT1F, KLK11, TM7SF2, SPRR1B, OXTR, PUF60, ZMIZ1,
WWC1, BAMBI, SOSTDC1, CALML5, MAMLD1, KLK6, IFITM1, KRT14, MT2A, TNFSF10, SOX11, H1-0, LRRC15, THBS2, ZNF185, COL11A1, CRABP2, CYB561, GNPTAB, DTX4, FAIM, FOXC1, CST6, HDAC9, ATP6V0E1,
PCNA, DSG1, GLOD4, SPAG16, PTGER3, KLK8, RPS17, CD93, NEFM, KLHL9, CRISP3, ALCAM, ALDH1A3, GCH1, CMAHP, CDSN, SPARC, LAMP3, LST1, HIGD2A, COL5A2, PDE10A, PLXNC1, PCP4, PTDSS1,
TUSC3, NPTXR, SLC1A1, HLA-F-AS1, ZNF43, DHCR24, XYLT1, CSGALNACT1, LYPD1, RRAS2, SYNGR3, MYO1C, METTL9, GDF3, RNF138, DSC1, BSPRY, NFIB, RPL36, ATP10A, PAK3, CCNG1, DNMT3A, RNF130, LAT2,
NPTX2, CGRRF1, SERPINB4, SMCO4, CHGB, CAB39, LTB, CSPG5, SNAP25, CALCA, MSH6, JUND, KRT16, PNMA2, TIMM9, EML1, RDH11, HS2ST1, TPP1, TREM1, SORL1, DIP2C, GYG1, RETREG1, ETFB,
NKG7, PYCARD, TARBP1, MMP11, APOBEC3B, ALG8, SS18L2, CEP15, TFEC, PON3, NPC2, IL16, EIF3M, PCYOX1L, VGF, SPON1, TMX4, RUFY3, MOAP1, LAPTM5, ARG2, LCE2B, PSPH, NDRG4, KRCC1,
PIK3CD, SELL, CEP57, PRKCB, MGAT2, GMPR2, ULK2, WNT4, LIF, FBXO21, HERC5, UXT, HTATIP2, KCNN2, SHROOM2, DHRS1, SOAT1, FAR2, TM4SF1, DPYSL3, PCSK1N, COL5A1, AKT3, CYP2A6, RGS10,
SLPI, LSM8, BPHL, RUBCN, GCA, APLP1, ZNF93, NVL, SMARCD3, EFNA1, C14orf132, CRIP2, KLK12, RSAD2, UGP2, ZDHHC13, PNMA8A, KBTBD11, HMMR, PTH2R, SCN3B, LMO3, AGTPBP1, CD300A, PPP1R1A

Decreased expression (248):
ADH5, SERPINA1, S100P, ID1, ID3, AREG, XIC, ADIRF, SLC38A1, DYNLL1, LEF1, TCIM, DKK1, LTF, PLPP3, CA2, PLAT, PLA2G2A, SIK1, AOC1, AGR2, LPAR1, CST3, SNAI2, RHOBTB3,
EFNB2, AKR1C3, TFF1, TSPAN5, FOXF1, MME, SLC39A8, CFI, MECOM, MDK, ODC1, CSRP2, CHI3L1, GSTM3, METAP1, GPX2, IGFBP2, TCN1, TGFBI, CAV1, CNTN1, MAGEA3, FCGBP, RCAN2, MOXD1,
CXCL14, AXL, SSX1, ATF3, FGL2, PPP3CA, VEGFA, REXO2, AMIGO2, MAOA, FEZ1, BDH2, ADH1B, FTH1, MET, PRDX2, AKR1C1, DEFA5, SPRY2, SPINK4, CD40, SERPINA5, SLC7A11, SPRY1, RASGRP1,
PALLD, EMP3, NTRK2, BTF3P11, ITGA6, NEAT1, IDO1, FBN2, ITGB4, SSBP2, PDZK1, SALL1, SERPINE2, ALDOB, AKR1C2, GCLC, PDGFRA, CD320, MEIS2, GSDMB, AKR1B10, EMX2, FST, MEOX2, HSPB1,
MICALL2, NEDD9, CA12, OLFM4, MAGEA1, KRT19, CXCL10, KLF9, POLR2D, ACSL5, GPM6B, MAF, BASP1, SOD2, ECI2, SERPINB5, CTSE, CEMIP, PPP1R3C, TPSAB1, PLTP, TIMP3, F3, RNASE1, DHRS2,
RAP1GDS1, FHL1, CLIC2, PLEK2, EDN3, MUC5B, GPRC5A, UBA1, FXYD3, PDLIM4, JCHAIN, POU2AF1, NPIPB3, ARPP19, ROBO1, SERPINB8, IL7R, MYOT, MYBPC1, GATM, ZEB1, TP53I3, TSC22D1, SORD, GEM,
HMGA1, KLF2, ATP1A2, CLIC5, TMEM176B, PKM, ABCA8, RND3, PSMD3, PNISR, MMP12, IGFBP4, LMNA, RTN2, MAGEA12, LAMB2, LCK, ETS2, PPARG, SGCB, ZNF652, COL4A5, AKR1B1, DMBT1, CKAP4,
IGFBP6, HEY1, TBX3, GUSBP3, SLC1A5, TSPAN1, LAMB1, EXT1, AGTR1, PTGDS, RRAS, GAREM1, TMPRSS4, ZBTB20, STS, SDC2, KLF5, MMP3, KRT13, DST, LRBA, SLN, SLC75A1, ALDH1A1, ACKR3,
SLCO4A1, REG1A, CCNA2, ANXA1, FBLN1, GPM6A, SLC25A37, GOLIM4, NR4A1, ELOVL2, DDX10, LGALS4, ZNF721, AIMP1, RCAN1, MBNL2, C3orf52, MAPKAPK5, GBE1, IER5, HMGCS2, DLK1, LYN, FLRT3, NPY1R,
TM9SF3, QKI, CST1, MYL4, EHBP1L1, HMOX1, PLIN2, GBP2, DYNC1I1, WEE1, NFKB1, PRR11, REG3A, COL17A1, ADM, F13A1, SPRED2, JAM2, BAG2, NES, HEXA, ENPP2, C1QA

Link: https://ncbi.nlm.nih.gov/gene/128
